Gene set: CPC004 HEPG2 6H-methyl 2,5-dihydroxycinnamate-10.0
Species: Homo sapiens
Database: Enrichr library LINCS L1000 Chem Pert
Set type: genes differentially expressed after treatment with a drug or compound
Resource: https://clue.io/

Up-regulated or higher (69):
- EHD2 (EH domain containing 2)
- BMP3 (bone morphogenetic protein 3)
- PLXDC1 (plexin domain containing 1)
- ADRA1A (adrenoceptor alpha 1A)
- DPY19L4 (dpy-19 like 4)
- CSK (C-terminal Src kinase)
- PTK2B (protein tyrosine kinase 2 beta)
- APEH (acylaminoacyl-peptide hydrolase)
- PLIN3 (perilipin 3)
- APBB2 (amyloid beta precursor protein binding family B member 2)
- NALF2 (NALCN channel auxiliary factor 2)
- NRF1 (nuclear respiratory factor 1)
- AOAH (acyloxyacyl hydrolase)
- RFX1 (regulatory factor X1)
- SRPK3 (SRSF protein kinase 3)
- FAM135A (family with sequence similarity 135 member A)
- CEP97 (centrosomal protein 97)
- PODXL (podocalyxin like)
- SESN1 (sestrin 1)
- AMZ2 (archaelysin family metallopeptidase 2)
- CDC14A (cell division cycle 14A)
- SLC30A10 (solute carrier family 30 member 10)
- METTL4 (methyltransferase 4, N6-adenosine)
- SRGN (serglycin)
- CD81 (CD81 molecule)
- PRY (PTPN13 like Y-linked)
- SSTR3 (somatostatin receptor 3)
- IL16 (interleukin 16)
- CLN5 (CLN5 lysosomal BMP synthase)
- PDE4DIP (phosphodiesterase 4D interacting protein)
- RFPL2 (ret finger protein like 2)
- RNF34 (ring finger protein 34)
- KCNJ12 (potassium inwardly rectifying channel subfamily J member 12)
- ABCA1 (ATP binding cassette subfamily A member 1)
- SIKE1 (suppressor of IKBKE 1)
- CAPZA2 (capping actin protein of muscle Z-line subunit alpha 2)
- NOC2L (NOC2 like nucleolar associated transcriptional repressor)
- PLXNA1 (plexin A1)
- ATXN7L1 (ataxin 7 like 1)
- BNC2 (basonuclin zinc finger protein 2)
- PKLR (pyruvate kinase L/R)
- CNMD (chondromodulin)
- CASKIN2 (CASK interacting protein 2)
- SQLE (squalene epoxidase)
- PDLIM4 (PDZ and LIM domain 4)
- NET1 (neuroepithelial cell transforming 1)
- SOX11 (SRY-box transcription factor 11)
- RNASEH2A (ribonuclease H2 subunit A)
- SYNGR3 (synaptogyrin 3)
- ERAP1 (endoplasmic reticulum aminopeptidase 1)
- EP300 (EP300 lysine acetyltransferase)
- SLC38A6 (solute carrier family 38 member 6)
- SPPL2B (signal peptide peptidase like 2B)
- SLC29A1 (solute carrier family 29 member 1 (Augustine blood group))
- PLS3 (plastin 3)
- ANKRD12 (ankyrin repeat domain 12)
- CCHCR1 (coiled-coil alpha-helical rod protein 1)
- CLN3 (CLN3 lysosomal/endosomal transmembrane protein, battenin)
- KCND3 (potassium voltage-gated channel subfamily D member 3)
- ALDOB (aldolase, fructose-bisphosphate B)
- KAT7 (lysine acetyltransferase 7)
- INVS (inversin)
- RPAP1 (RNA polymerase II associated protein 1)
- CRB1 (crumbs cell polarity complex component 1)
- DCAF8 (DDB1 and CUL4 associated factor 8)
- TGFB1 (transforming growth factor beta 1)
- DOCK9 (dedicator of cytokinesis 9)
- BAG4 (BAG cochaperone 4)
- PLP1 (proteolipid protein 1)

Down-regulated or lower (30):
- AGL (amylo-alpha-1,6-glucosidase and 4-alpha-glucanotransferase)
- AIF1 (allograft inflammatory factor 1)
- ASS1 (argininosuccinate synthase 1)
- ATXN10 (ataxin 10)
- CD164 (CD164 molecule)
- CD3E (CD3 epsilon subunit of T-cell receptor complex)
- CTSD (cathepsin D)
- CXCR4 (C-X-C motif chemokine receptor 4)
- CYP2A7P1 (cytochrome P450 family 2 subfamily A member 7 pseudogene 1)
- EHBP1 (EH domain binding protein 1)
- ETHE1 (ETHE1 persulfide dioxygenase)
- GNB1 (G protein subunit beta 1)
- ID4 (inhibitor of DNA binding 4)
- IL1R1 (interleukin 1 receptor type 1)
- KCNA10 (potassium voltage-gated channel subfamily A member 10)
- KCNA2 (potassium voltage-gated channel subfamily A member 2)
- KLK13 (kallikrein related peptidase 13)
- MBD3 (methyl-CpG binding domain protein 3)
- MPP3 (MAGUK p55 scaffold protein 3)
- MVB12B (multivesicular body subunit 12B)
- NPM1 (nucleophosmin 1)
- PIK3C3 (phosphatidylinositol 3-kinase catalytic subunit type 3)
- PTMA (prothymosin alpha)
- RELB (RELB proto-oncogene, NF-kB subunit)
- SMAD3 (SMAD family member 3)
- SNTB2 (syntrophin beta 2)
- SNX27 (sorting nexin 27)
- ZNF821 (zinc finger protein 821)
- ZNF83 (zinc finger protein 83)
- ZNF862 (zinc finger protein 862)
